Organism: Homo sapiens
Source: Enrichr library RNAseq Automatic GEO Signatures Human
Set type: genes differentially expressed between conditions of a GEO RNA-seq study

Up-regulated or higher (250):
ABCA17P, ABCA2, ABCC8, ABCG8, AC000095.12, AC009060.2, AC018641.7, AC026954.6, AC027612.6, ACADS, ACAP1, ACCS, ACSL6, ACY1, ADAMTS10, ADCK2, ADGRB1, AF011889.5, AHNAK2, AHRR, AIMP2, AMIGO1, ANKRD24, AP003419.11, AQP6,
ARF4P2, ARHGEF25, ARHGEF40, ARRDC4, ATG9B, ATP2A3, BARX1, BCDIN3D, BCL7C, BICDL2, BLK, BSN, BTBD9, BTK, C1orf54, C1QL4, CACNA1D, CACNA2D2, CAPN14, CAPN9, CASP16P, CCDC170, CCDC78, CCDC8, CCNB3,
CELF4, CHD1L, CHRNA9, CIMAP1D, CIROZ, CLASP1, CLCNKB, CLEC3B, CMTM1, COL1A2, COL5A2, CPT1C, CRAT, CREB3L4, CRELD1, CRYBA2, CSPG4, CTA-246H3.8, CYP26A1, CYP4A22, DES, DGCR5, DGKA, DLEC1, DRC12,
EGFL7, EHBP1L1, ENPP3, EPB41L1, EPO, EPOR, ERFE, ETNK2, FAM86B3P, FAM86C1P, FAM86C2P, FAM86HP, FBXL18, FBXL22, FBXO2, FBXO41, FNDC10, FOXH1, FZD10, GAS2L1, GNAZ, GOLGA6A, GOLGA8S, GP1BA, GP1BB,
GPRASP2, GPT, GRIK5, HCST, HGSNAT, HLA-DPA1, HMGA1P8, HTR6, IDSP1, IGDCC4, IL9RP3, INPP5J, INSRR, JMJD7, KCP, KIF21B, KRABD3, KRT18P55, L3MBTL3, LAMB2, LAMTOR5, LBHD1, LDHC, LENG9, LGALS1,
LL0XNC01-116E7.1, LMOD1, LMTK1, LRRC10B, LRRC4B, LRRC74BNL, LRRC75B, LRRN2, MAGEA11, MAGEA9B, MAGED2, MAP1LC3C, METTL15P3, METTL27, MGAT3, MGAT4B, MMP11, MNMIP1, MST1, MSX2P1, MT1F, MUC16, MXRA8, MYADML2, MYH15,
MYL5, MYO15B, NAGLU, NDRG2, NEIL1, NES, NHSL2, NLRP6, NOG, NTSR1, OSBP2, OSCAR, PACSIN3, PAQR7, PARP3, PCYOX1L, PDCD1, PELI3, PFKFB1, PIANP, PIGZ, PJVK, PLEKHG4, PLEKHO2, PLPP7,
PROCA1, PRRT2, PRSS57, PSCA, PTGER1, PTH1R, PTP4A3, RBM3, RILP, RNF135, RNF224, RP11-262H14.5, RP11-266L9.6, RP11-340E6.1, RP11-354K4.1, RP11-452N17.1, RP11-505K9.4, RP11-651P23.4, RP11-93O17.2, RP5-1028K7.3, RP5-966M1.6, RPS6KL1, S100A1, SARDH, SCAMP5,
SCARA5, SCNN1D, SDC3, SELENBP1, SEMA3B, SEMA4F, SEMA6C, SEPTIN9, SEZ6L2, SGSH, SH3BP1, SLC16A5, SLC5A12, SLC5A2, SLX1A, SMIM10L2B, SMPD3, SNX21, SORCS1, SOX18, SPEG, SSR4P1, STPG3, STRC, SYCE3,
SYNC, TADA3, TAS1R1, TCTA, TEX19, TEX22, THBS3, THEM4, TMEM121, TMEM130, TMEM179, TMEM54, TMEM86A, TMEM8B, TMPRSS13, TRIM3, TRIM47, TSHZ2, UNC80, WNT9B, ZBBX, ZBTB47, ZNF358, ZNF362, ZNF688

Down-regulated or lower (250):
ERLN, GPM6A, IDI1, CCT2, RPS10-NUDT3, CCT5, TDRD6, NDUFS6, MED31, BACE2, SKA3, AC007192.4, TIMM21, ARL2-SNX15, JAM2, ZNF716, DPH7, FAM153CP, SLC25A34, CHAC1, SDHAF2, USP39, MIPEP, FDFT1, BIN3,
COPS3, LMBRD2, RP11-542C16.2, GOSR2, WSCD1, LRR1, SEC24C, CTD-2331H12.5, RWDD1, ZNF519, SNHG32, PRKY, DYM, RB1, GMNN, PGM3, PPP3CB, BEND6, RAB4B-EGLN2, E2F8, XBP1P1, SHMT2, GPR75-ASB3, NANS, C3orf70,
S100B, RAET1E, OXTR, DCPH1, TWF1, RRM2, EIF2S1, RP11-452D2.2, GFPT1, SDHA, ADTRP, UHRF2, SLC20A1, CCKBR, SRRT, TRIAP1, CANX, GET4, SF1, JMJD6, ABRACL, ELOA3DP, ATXN1, PDIA6, DNAJC9,
SYNCRIP, MAK, SEH1L, CYP51A1, LMAN1, ZNF367, MED20, MED17, SLC1A2, CFAP20, RBBP8, DYNLL1, MMS22L, LIN28B, CRIPT, ALG2, ATG101, ELL2, WDR4, ATF1, LRRC59, HSP90B1, PROSER2, MAPK6, UTP4,
BAG2, DNAJC7, MAPK14, ATAD2, RP11-271K11.5, IGSF11, TXNDC5, ZNF559-ZNF177, WIPF2, LLNLF-187D8.1, RP1-95L4.4, MARK2P9, RARRES1, PPP2CB, FAM187B2P, DNAH9, KIN, PLG, ORC2, SREK1, AKR1C1, TPRG1, IWS1, NVL, POLDIP3,
RAB23, TYW1, NUDT21, GPT2, METTL4, PIK3R3, FOXO6, THAP1, KCNG2, LEPROTL1, MORC3, FLCN, TOR4A, KCNE2, GPBP1, CTC-429P9.4, SNX11, ELOVL5, STK40, MSMO1, H3-3B, RP11-195E2.1, INHBE, PDCD2L, EEF1E1,
C18orf54, ABHD17B, GALNT8, LYRM4, ARL6IP6, DNAJB9, RP11-577H5.5, NUP62CL, PSPC1, TARS1, GHITM, ATOH7, C19orf25, NIPA2, SGTA, SLC60A2, RP11-178L8.4, CSE1L, TERB1, MVD, PUM3, CH17-258A22.4, MOB1A, SFPQ, MRPL14,
HSPA14, UBE3D, MELK, RAB5IF, MYRIP, FDPS, TRIB3, SMIM13, MARCHF3, CLIC2, CDC6, SRSF3, CLIC4, SEC24A, RGR, BZW1, CHMP3, FBXO28, SRSF7, MTO1, ZNF286A, SMG1P2, SEC63, ZNF485, INSIG1,
GJC2, PTPN2, AC010970.2, RP11-646I6.3, HIPK4, NAALAD2, DEK, WNT4, RP11-134F2.8, NUTM2E, ZFHX3, ZNF207, ZNF814, SPATA31G1, YKT6, PARM1, ECM2, TBC1D3I, GABPA, NUP42, GDI2, CLSPN, ERICH2, ALDH1L1, SAR1A,
MARS1, SCNN1G, KLHDC10, NEMP1, DAQB-143M3.10, CENPBD2P, SLC35A1, ATP5F1A, TMEM38B, KRAS, PHTF2, BRMS1L, MRPL27, TIMM8B, UTP18, TFAM, FASTKD5, XDH, CTD-2192J16.17, SLC38A9, RP11-1280N14.3, NARS1, SELENOS, PCMT1, SUB1

Gene set: Rna Adar1 Adar2 Aimp2 GSE87198 1
Study: GSE87198
